Organism: Homo sapiens
Source: Enrichr library LINCS L1000 Chem Pert
Set type: genes differentially expressed after treatment with a drug or compound
Resource: https://clue.io/

Up-regulated or higher (4):
- ARHGAP28 (Rho GTPase activating protein 28)
- CCHCR1 (coiled-coil alpha-helical rod protein 1)
- CCKBR (cholecystokinin B receptor)
- EGFR (epidermal growth factor receptor)

Down-regulated or lower (5):
- ATP6V0A1 (ATPase H+ transporting V0 subunit a1)
- ITGB5 (integrin subunit beta 5)
- LMO4 (LIM domain only 4)
- MAPKBP1 (mitogen-activated protein kinase binding protein 1)
- OXCT1 (3-oxoacid CoA-transferase 1)

Gene list: CPC006 HT29 6H-2,4-dideoxy-dc-45-a2-0.63
